Organism: Homo sapiens
Source: Harmonizome dataset Tahoe Therapeutics Tahoe 100M Perturbation Atlas
Set type: drug perturbation
Association: gene-drug perturbation associations by differential expression of gene following drug perturbation
Measurement: gene expression by RNA-seq

Increased expression (100):
- FTL (ferritin light chain)
- SERPINE1 (serpin family E member 1)
- ZEB1 (zinc finger E-box binding homeobox 1)
- FLNB (filamin B)
- HMGA1 (high mobility group AT-hook 1)
- TMSB10 (thymosin beta 10)
- RPS12 (ribosomal protein S12)
- RPS17 (ribosomal protein S17)
- RACK1 (receptor for activated C kinase 1)
- FOSL1 (FOS like 1, AP-1 transcription factor subunit)
- PDE4D (phosphodiesterase 4D)
- ZFP36L1 (ZFP36 like 1 zinc finger CCCH-type)
- PHLDA1 (pleckstrin homology like domain family A member 1)
- TIMP1 (TIMP metallopeptidase inhibitor 1)
- MCTP1 (multiple C2 and transmembrane domain containing 1)
- SHANK1 (SH3 and multiple ankyrin repeat domains 1)
- PTPN1 (protein tyrosine phosphatase non-receptor type 1)
- LDHA (lactate dehydrogenase A)
- RPL12 (ribosomal protein L12)
- MCL1 (MCL1 apoptosis regulator, BCL2 family member)
- RPL23 (ribosomal protein L23)
- HSP90AA1 (heat shock protein 90 alpha family class A member 1)
- RPS4X (ribosomal protein S4 X-linked)
- SGMS2 (sphingomyelin synthase 2)
- RPS3 (ribosomal protein S3)
- EEF2 (eukaryotic translation elongation factor 2)
- CD68 (CD68 molecule)
- PHC2 (polyhomeotic homolog 2)
- HLA-A (major histocompatibility complex, class I, A)
- RPL36 (ribosomal protein L36)
- UBXN4 (UBX domain protein 4)
- RPL37 (ribosomal protein L37)
- RPL7 (ribosomal protein L7)
- PSMD2 (proteasome 26S subunit ubiquitin receptor, non-ATPase 2)
- EEF1G (eukaryotic translation elongation factor 1 gamma)
- STC1 (stanniocalcin 1)
- LRPPRC (leucine rich pentatricopeptide repeat containing)
- CREB5 (cAMP responsive element binding protein 5)
- JMJD1C (jumonji domain containing 1C)
- B2M (beta-2-microglobulin)
- MAPK8 (mitogen-activated protein kinase 8)
- GAPDH (glyceraldehyde-3-phosphate dehydrogenase)
- ANP32B (acidic nuclear phosphoprotein 32 family member B)
- TOR1AIP2 (torsin 1A interacting protein 2)
- RPL18 (ribosomal protein L18)
- BHLHE40 (basic helix-loop-helix family member e40)
- S100A11 (S100 calcium binding protein A11)
- CDK17 (cyclin dependent kinase 17)
- GLRX (glutaredoxin)
- CD55 (CD55 molecule (Cromer blood group))
- ABL2 (ABL proto-oncogene 2, non-receptor tyrosine kinase)
- YBX3 (Y-box binding protein 3)
- RPL37A (ribosomal protein L37a)
- CAPRIN2 (caprin family member 2)
- PPFIBP1 (PPFIB scaffold protein 1)
- MYC (MYC proto-oncogene, bHLH transcription factor)
- RSRC2 (arginine and serine rich coiled-coil 2)
- BIRC2 (baculoviral IAP repeat containing 2)
- CYP51A1 (cytochrome P450 family 51 subfamily A member 1)
- LIMA1 (LIM domain and actin binding 1)
- KLF6 (KLF transcription factor 6)
- SMURF2 (SMAD specific E3 ubiquitin protein ligase 2)
- ERO1A (endoplasmic reticulum oxidoreductase 1 alpha)
- CD44 (CD44 molecule (IN blood group))
- RPS2 (ribosomal protein S2)
- PSD3 (pleckstrin and Sec7 domain containing 3)
- ELL2 (elongation factor for RNA polymerase II 2)
- RO60 (Ro60, Y RNA binding protein)
- EFL1 (elongation factor like GTPase 1)
- FAM13A (family with sequence similarity 13 member A)
- RPL11 (ribosomal protein L11)
- SFPQ (splicing factor proline and glutamine rich)
- LOC112694756 (uncharaterized LOC112694756)
- EXT1 (exostosin glycosyltransferase 1)
- PAICS (phosphoribosylaminoimidazole carboxylase and phosphoribosylaminoimidazolesuccinocarboxamide synthase)
- BCAS3 (BCAS3 microtubule associated cell migration factor)
- AKAP9 (A-kinase anchoring protein 9)
- NFKB1 (nuclear factor kappa B subunit 1)
- RPL32 (ribosomal protein L32)
- DUSP6 (dual specificity phosphatase 6)
- TUT7 (terminal uridylyl transferase 7)
- JUN (Jun proto-oncogene, AP-1 transcription factor subunit)
- DDX5 (DEAD-box helicase 5)
- AKAP12 (A-kinase anchoring protein 12)
- IER2 (immediate early response 2)
- CCDC88A (coiled-coil and HOOK domain protein 88A)
- GPHN (gephyrin)
- C6orf62 (chromosome 6 open reading frame 62)
- CALM1 (calmodulin 1)
- CBX3 (chromobox 3)
- PFN1 (profilin 1)
- RALGAPA2 (Ral GTPase activating protein catalytic subunit alpha 2)
- DOCK5 (dedicator of cytokinesis 5)
- ZBTB38 (zinc finger and BTB domain containing 38)
- P4HB (prolyl 4-hydroxylase subunit beta)
- EML4 (EMAP like 4)
- ANXA5 (annexin A5)
- RPS14 (ribosomal protein S14)
- EGR1 (early growth response 1)
- ANGPTL4 (angiopoietin like 4)

Decreased expression (100):
DLC1 HSPA5 HSP90B1 RPL35A PTMA SEMA3A RPLP1 RPS8 TTR CANX RPL7A KPNB1 PTK2 RPS20 RPLP2 RPL34 ACTG1 HNRNPA2B1 RAB3IP RRBP1 RPS24 PCNX4 PDIA3 NABP1 RAD21
NAV3 RPS29 RPS21 RPL38 NUDCD1 APP FAF1 EIF3A RPS25 MKLN1 RPL39 RPL8 ANKIB1 SAMD4A CSTF3 MKI67 PARD3 RPL14 MTAP SNX14 TRIO HNRNPU NAV2 SLC20A2 GNAS
RIGI STAT1 KIF5B NSD3 ADAMTS6 SMC4 LAMB3 TBC1D22A WAC MTHFD1L EIF3H RPL13A DEK SUPT3H LPP AHNAK DNAJA1 VCL CALU FRMD6 RPS16 BZW1 CALD1 ANKRD11 ACSL4
TPM4 BNC2 SP100 PSMB7 RAN CUX1 DIAPH3 CDK12 RPS6 AP3B1 PRKDC ZCCHC7 ASPH TBCA SF3B2 UBE2K FNDC3B TRMT11 NSD2 NAA15 PNPT1 NUFIP2 PPIB IFI16 KDM3A

Gene set: 18β-Glycyrrhetinic acid_RKO
18β-Glycyrrhetinic acid perturbation in RKO cell line (Tahoe Therapeutics)
